# CPC017 NPC 24H-olvanil-10.0

Organism: Homo sapiens
Source: Enrichr library LINCS L1000 Chem Pert
Set type: genes differentially expressed after treatment with a drug or compound
Resource: https://clue.io/

Up-regulated or higher (96):
FLNA MTMR7 HSPH1 TBXA2R ZNHIT6 KCNMA1 CYP1A2 TDRD3 HMGA2 ADH5 ADAMTS8 GSTZ1 DTL SRCAP ZNF329 COL19A1 BEX4 PTK2B TCP10L KCTD14 KCTD7 MIA LILRB3 DDX31 ITGA2
PPP1R14B KCNK15 PTPRJ HAVCR1 INTS9 ITGA2B PLXDC1 BBIP1 MAP2K2 RGS9 KRT5 IL15 NFIB CPNE6 HSP90B1 IL1R1 NCR3 OPRPN NR0B2 CAV2 MT1G VEGFA HUS1 IGKC LILRA5
ULK2 ZNF586 KAZALD1 TBC1D1 TNFRSF11B NASP HACL2 PIK3C3 NBR1 ZFAND5 DPF2 OR1D2 LHFPL6 HOMER2 PAH DPYSL4 NTRK2 BTF3P11 FXYD7 PDGFRL NR0B1 UBAP2L PRNP ESR1 NEU2
TTC3 SUB1 DTNA MEIS3P1 NPHP4 RASA1 DOCK6 PTPRC AP1S1 CPOX CTTN MIIP NRTN PATJ DICER1 PTPRO PTPN21 IGHM ORC1 MAP2K3 KCNJ12

Down-regulated or lower (139):
QTMAN, ADAM23, OXCT1, COL5A3, EPS8, APOC4, CNPY2, C1GALT1, AKT1, GNL3LP1, COL10A1, CCDC81, CDKN2D, HOOK1, IL4R, BLCAP, ILRUN, ACAA1, BTG3, IDH2, PNKP, CALB2, NTRK2, FAM222B, ARHGAP33,
ELP5, CCND3, SINHCAF, ARHGAP28, CIAO3, DKC1, CSPG5, CD59, CRYBB2P1, GUK1, DNAJC9, ASPH, MSH6, GGCX, MAPKAPK5, CDK2, NPBWR2, FXR1, CALML5, REX1BD, KIFBP, AP3S2, KIAA0319L, HTR3B, APPBP2,
CA12, RARB, SRC, HROB, AMPD3, CNTNAP1, CCL8, ATP6V0A2, DDX3Y, CYTL1, FBXW7, PWP1, CACFD1, HSPA9, LINC00574, RADX, FAM163A, CEBPE, CASP3, ABCF3, CDH2, HFE, GAPVD1, BHLHE40, ICAM1,
G3BP1, CD7, EID1, CRYGC, CCNA1, ARHGAP25, CASP7, CLTCL1, AMACR, PNLIPRP2, CADM4, CIAPIN1, H2BC12, SBSPON, CALM1, CASP1, CD55, EXOC7, PTK2, FN3K, DTNB, PAFAH1B3, STAT5B, CACNA1I, PPID,
BTBD7, FAM149B1, CRYBB1, CRB1, ASIC3, BMP1, CHKA, EGR4, AJAP1, AQP1, CPNE6, SCAND1, FUT6, VPS28, ATG12, ESRRA, FBXO11, ADCY2, ASCL1, RALB, ATP6V0C, STAMBP, PRKACA, CCL22, CYP1A1,
ENGASE, ASGR2, HTRA2, KPLCE, CTNNA1, CALR, PDLIM2, COL6A1, DNAJB6, TIMM17B, COPB2, CENPN, HBB, ERBB2
